SA-85290
Homo sapiens, Enrichr library LINCS L1000 Chem Pert Consensus Sigs

Set type: genes differentially expressed after treatment with a drug or compound
Resource: https://maayanlab.cloud/sigcom-lincs/#/Download

Up-regulated or higher (248):
A2M, ABCB1, ABCC1, ABCC4, ABCG1, ACSM3, ADAM28, ADGRF5, ADGRG6, ADH1B, ADH1C, AGR2, AHNAK2, AKR1B10, AKR1C1, AKR1C2, AKR1C3, ALDH1A1, ALDH3A1, AMACR, ANGPT1, APOB, APOD, AQP3, ARG1,
ATF5, BCHE, BEX4, BIRC3, BMI1, C1R, C1RL, C1S, C5, C7, CACNB2, CALD1, CAVIN2, CBR3, CCL19, CCL21, CCL5, CD34, CD69, CD96, CDC45, CDH5, CDKN2C, CHERP, CHGA,
CHMP6, CIB1, CLCC1, CLEC3B, CLGN, CNN1, COBLL1, COG7, COL15A1, COMT, CPT1A, CRIP2, CRISP3, CTSA, CTSC, CTSW, CXCL13, CXCL14, CXCL9, CYP2C8, CYP3A4, CYP3A5, DCUN1D4, DCXR, DDX39A,
DDX3Y, DEGS1, DES, DIDO1, DLC1, DMD, DYNLRB1, EIF1AY, EMILIN1, EML1, ENG, EOGT, ERG, F2R, FABP1, FBLN5, FGFR3, FLRT2, FXYD1, FZD6, GDF15, GLI2, GNG11, GPSM2, GPX2,
GUCY1A1, HES1, HLA-DMA, HLA-DPA1, HLA-DPB1, HLA-DQA1, HOPX, HPGDS, HSD11B1, HSPA2, IDH2, IFI27, IGFBP1, IGFBP4, IL1R1, ITIH3, KANK2, KDM5D, KIF14, KIF5B, KIT, KLC1, KLF11, KLK3, KLRB1,
LACTB2, LAMB1, LGALS3BP, LSG1, LYZ, MAST4, MATN2, MBNL2, MCOLN1, MFAP4, MGLL, MICAL1, MICALL2, MMRN1, MPDZ, MSMB, MTERF3, MYRIP, NDE1, NETO2, NFIB, NGRN, NR2F2, NUP85, OGN,
OLFM1, OSTM1, PALMD, PBLD, PCK1, PHACTR2, PHKB, PI4KA, PIEZO1, PIR, PITPNC1, PKD2, PLA1A, PLA2G15, PLA2G2A, PLCB1, PLEKHO1, PLPP1, PLPP3, PLTP, PNKP, PNMA1, POGLUT2, PRAME, PROM1,
PTH2R, QPCT, RABEP2, RAD51AP1, RAMP1, RGS1, ROBO1, RPL10, RPS4Y1, RUNX3, S100P, SAMSN1, SAXO6, SCAF4, SCRG1, SELE, SERPINB6, SERPINE2, SERPINF1, SFI1, SFN, SLC22A3, SLC24A3, SLC25A5, SLC3A1,
SLC44A4, SLURP1, SMTN, SORBS1, SPAG16, SPART, SPINK2, SRGN, SRPX, STAB1, SULT1A1, SYBU, SYNM, TCEAL9, TCF21, TCIM, TFPI, TFPI2, TGFBR2, TGFBR3, TGM2, THBS1, TIE1, TMEM100, TMEM131,
TMX4, TOX3, TPSAB1, TPSB2, TSPAN7, TSPAN8, TTC28, TUBA1A, TULP3, TXNDC9, UBA7, UBE2E3, UCKL1, USP9Y, UTP14A, VCAM1, VWF, WFDC1, WT1, YEATS4, ZBTB16, ZBTB20, ZMYND8

Down-regulated or lower (245):
ACAA2, ACSL1, ADA, ADA2, ADAP1, ADM, ADORA2B, AK2, AK5, ALAD, ALDH2, ALDH3A2, AMIGO2, ANK3, AOC1, AP1S2, AP3S1, APOBEC3A, AQP9, ARHGAP32, ARMCX3, ASAH1, ASNS, ATP6V1B2, ATP6V1D,
B4GALT1, BEX1, BID, BRINP1, BSG, BSPRY, BTG2, CA12, CA2, CA8, CALB1, CALR, CANX, CASP2, CDC20, CDC42EP3, CDH3, CDK16, CEMIP, CFD, CHI3L1, CHI3L2, CHMP5, CHST15, CNN2,
CNPY3, COL10A1, COL1A2, COL5A2, CORO1C, CPB1, CRABP1, CRK, CTNNB1, CTSZ, CUEDC1, CX3CR1, CYB5R2, CYBB, DACT1, DAD1, DEPTOR, DHDDS, DKK3, DNAJB9, DNM3, DTX4, DUSP5, DUSP6, EGR3,
EIF2S3, EIF5A, ELMO1, EPHX1, EREG, ERP29, ESRP1, ETS1, EVI2A, EXOC5, F13A1, F3, FOLR1, FPR1, FTH1, GCH1, GDI2, GLUL, GMPR2, GNAS, GPRASP1, GPRC5A, GPRC5B, GTPBP3, HBB,
HIP1, HNRNPL, HSPA5, HSPA6, IFI30, IFIT1, IFIT2, IFIT3, IFITM2, IFITM3, INHBB, INSR, IPO13, IVNS1ABP, KCNJ15, KCNJ2, KRT15, KRT7, LAT2, LEF1, LIMD1, LRRN3, LTF, LY96, MAPT,
MCUB, MET, MKNK1, MKNK2, MME, MNDA, MRPL33, MRPS16, MS4A1, MS4A3, MSN, NCF2, NLRP2, NR2F6, NRCAM, NTRK2, NUAK1, OAS2, OGT, OPHN1, OSTF1, OXA1L, P2RY13, PACSIN3, PADI2,
PAK1, PDIA6, PDP1, PELI1, PFKFB3, PGBD5, PLAAT3, PLEKHM1, PLIN1, PLK2, PLPP2, PODXL, PPA1, PPID, PRDX2, PRPF4, PRRX1, PSAP, PTAFR, PTPRE, PUDP, RBBP8, RBM15B, RBM23, RBM47,
RCAN1, RELB, RHOH, RPL36AL, RUBCNL, SAMD9, SAT1, SBNO2, SCD5, SCGB2A2, SCN3A, SET, SFRP4, SH2B2, SH3GL3, SLC11A1, SLC12A8, SLC16A1, SLC1A3, SLC39A14, SLC43A3, SLC7A5, SLC7A7, SLPI, SMC1A,
SNX10, SSBP1, SSR3, STC2, STK17B, STMN4, STT3A, TAGLN, TAGLN2, TBC1D9, TCL1A, TCTN2, TG, THBS2, THEMIS2, THY1, TLK2, TLR4, TMEM158, TMEM259, TNFAIP2, TNFAIP6, TPBG, TPD52, TPD52L1,
TREM1, TRIM21, TRIM29, TSHR, TSPAN5, TTC39A, UBE2H, UGT8, VCAN, VSNL1, VTCN1, WWC2, XPO7, YWHAE, ZBTB18, ZNF253, ZNF365, ZNF552, ZNF586, ZNF665
